# Pla2g4a KO mouse GSE46533 sample 1525

Organism: Mus musculus
Source: Enrichr library Gene Perturbations from GEO
Set type: genes differentially expressed after knockdown, knockout, mutation or overexpression of the named gene
Resource: http://www.ncbi.nlm.nih.gov/geo/

Up-regulated or higher (349):
E130104P22Rik, Sfrp4, Phyhd1, Inhba, Arc, Lemd1, Ccl4, Igf2bp1, Kcnip1, Adamts1, C730045O03Rik, Prg3, Lcn2, Il1rn, Sfrp2, Dgkk, Mir503hg, Adm, Adora2b, Gpr6, Col13a1, Asns, Trim29, Txnrd1, Ccl7,
Akr1c14, Csgalnact1, Cltrn, 1700121L16Rik, Gsta3, Vegfa, Igfbp7, Serpinh1, Stk-ps2, Marco, Amz1, Marcksl1, Ntrk1, Egr1, Htra4, 3200001D21Rik, Stmn3, P3h4, Antxr1, Or6c215, Ephx1, Ccl17, Il6, Or5b113, Wnt10a,
Fam243, Klhdc7b, Ppp1r14d, Acp5, Bex4, 9430047L24Rik, Cd83, Ciart, Mrc1, Cxcl13, Or5d39, Cp, Efemp1, Nlrp9a, Rab11fip4, Tnip3, Erich6, Cyp7b1, Procr, Csf1, Gstm2, Plk2, Tas2r102, Ccl2, Chac1,
LOC102637961, Tmem229a, F2r, AI854517, Entrep1, Alpl, Gm14023, Gpr146, Oaf, AA438147, Cxcl3, Mindy4b-ps, Spdyaos, Ppbp, Tmem176a, Hrc, Slc5a5, Dpysl4, Fmo6, Srxn1, Or52ad1, Clec12a, Akr1c18, Gsta2, Krtap6-2,
Prkca, Ucn3, 2410003L11Rik, Spint2, Izumo1, Cgref1, 1700031L13Rik, Plau, Ephx2, Wfdc21, 6030498E09Rik, Spmip9, Cox6a2, Cd5l, Rrm2, Cts3, Inca1, Ccdc122, 4930542C12Rik, 4930405A10Rik, Gdpd4, Sparc, Malt1, Hunk, Efna2,
Irf4, Kcnj5, Dcst2, Il1a, Phgdh, Ephx4, Clec10a, Acod1, Mmp12, Dcstamp, Dusp14, Serpina3f, Afp, Tmem88, Hbegf, Lmo1, 9330171B17Rik, Syt2, Lcn8, Ang, Siglece, Eppk1, Piwil2, Csf2, Cfap54,
Htra1, Prss23, Ear7, Apon, Tmem176b, Asz1, Dmrtc1a, Sphk1, Ifit2, Mnd1, Prl2b1, Or7g31, Cst7, Slc7a2, Ccl12, 3110035C09Rik, She, Ccrl2, Pakap, Gpr132, 4930535E02Rik, Cyp8b1, Mthfd1l, 4833413E03Rik, Tmem212,
Apol10a, Prss57, Clu, Tmem135, A930001C03Rik, Gem, Sytl2, Rasl11b, Mmp9, Eif1ad15, Bmper, Rhox5, Or51e2, Clic4, Lurap1l, Mir100hg, Or4s2b, Lpl, 1700121I08Rik, Phldb1, Rsad2, Retnla, Npas2, C030039E19Rik, Ch25h,
Ear10, 1700019E08Rik, Mcoln2, Traf1, Slc2a1, Aif1, Agxt2, Plbd1, E130101M22, Or4k51, Timd4, Vip, Bok, Dnah8, Ccl5, Rab11fip1, Nfkbid, Egr2, Fcrl2, Crabp2, Mthfd2, 4932415M13Rik, Kcnmb4, Tecrl, Chrna5,
Ifit3b, Cxcl17, Dlx2, Stpg3, A930019D19Rik, 3110080O07Rik, Spz1, Nqo1, Cish, Cxcr6, Areg, Or51f5, Gjc1, Or4p8, C1s1, Mgarp, Msantd3, Raet1e, Atp6v0d2, Gsta1, 1600012P17Rik, IL1F9, Rims4, Or52ab4, Ppp1r3g,
Ak4, Ppm1n, Nmur2, Scart1, Treml4, Gja8, 1500009L16Rik, 2900056L01Rik, Slc7a5, Sult1a1, Ppic, Misp, Cphx1, Agpat5, Grb14, Or52m1, Lypd11, Tbc1d32, Csf3, Mrap, Gja1, Ddit4, Oca2, Il22, Lgalsl2,
Igdcc4, Artn, Gm5087, Psat1, Hs3st1, Edn1, 6430562O15Rik, Popdc1, Foxf2, Zfp712, Or10g1b, Scimp, Jsrp1, Or2b28, Zfp558, Uchl1, Amhr2, LOC433197, Tnfsf4, Inha, Cfap74, Maff, F3, Slc14a1, Pcolce2,
Adgre4, Hdnr, Gm15247x, Cxcl5, Slc13a3, Fam25a, 9630013K17Rik, Gstm6, Tbx10, Armh2, Il36a, Gdf15, Plxnb1, Tfrc, Ankrd34a, Defa23, Lgals6, 4930556A17Rik, Or7a40, Gadd45b, Aldh1a2, Vasn, Gpr55, Gpr68, Trpc6,
Isg15, Sult1e1, Or8k20, Cdh22, Or5w10, Eid3, Cx3cl1, Gm5478, Aox1, Dppa4, 4933406B17Rik, Rgcc, Slamf8, Epha4, Traf5, B4galt4, Nr4a3, D030004A10Rik, Axl, Ppp1r14a, Matn2, Hspa1a, Kcnmb4os1, Tnf

Down-regulated or lower (251):
0610040A22Rik, 1110019B22Rik, 2610300M13Rik, 4930428F12Rik, 4930480E11Rik, 4930485E13Rik, 4930503B20Rik, 4930507A01Rik, 4931432P07Rik, 4933406K04Rik, 4933438K21Rik, 5330421C15Rik, 5730410E19RIK, 6030468B19Rik, 6230424C14Rik, 6330415B21Rik, 8030451A03Rik, 9430019C24Rik, 9430040K09Rik, 9430064G09Rik, 9430085L16Rik, 9530018F02Rik, 9930038B18Rik, A330008L17Rik, A330106F07Rik,
A430106F12Rik, A630031M04Rik, A630031M23Rik, A730090N16Rik, A830091E24, A930025A13Rik, Abcd2, Acp4, Ahsg, AI661453, AI843588, Amer3, Angpt2, Angptl4, Apol7c, Apol9a, Arhgap22, Art1, Arxes1, Asb14, Atf7ip, B3gat2, B430218F22Rik, Baiap3, BC002189,
Bmp3, C130098B18Rik, Cadm1, Carmil3, Cav1, Cav2, Ccdc125, Cd34, Cdo1, Cfap69, Cfd, Clca1, Clec1a, Cma1, Cma2, Cpa3, Cplane2, Cpsf4l, Csrp3, Cst5, Cstl1, D230021J17Rik, D230038C21, D430036J16Rik, D430041D05Rik,
D630003M21Rik, D630033O11Rik, Dach1, Dapl1, Defb20, Dkk2, Drc1, Dscam, E030024N20Rik, E030026E10Rik, Edar, Ednra, Engase, Epha8, Fam240b, Fam3b, Fate1, Fbxw18, Foxn1, Frmpd1, Gal3st4, Gata2, Gcnt1, Gjb3, Gjb5,
Glb1, Gm14430, Gm15246, Gm19466, Gm20559, Gm3474, Gm5127, Gm8221, Gna14, Gpc3, Gpr141b, Gsg1l, Gzma, H2-M1, Hdc, Hoxb2, Igkv6-14, Il13ra2, Ism1, Itgb5, Kcne3, Kcnj10, Kctd12b, Kctd8, Kir3dl1,
Kit, Klk1b7-ps, Klra9, Krtap22-2, Lce1c, Lepr, Lonrf2, Lrrc72, Lrrtm1, Magea9, Map3k7cl, Matcap2, Mcpt4, Meis2, Mettl27, Mkrn2os, Mmp8, Mphosph9, Mrgprb1, Mrgprb2, Mrln, Ndrg2, Nhsl3, Nlrp4f, Notum,
Nt5e, Ntf3, Nxf3, Or10j27, Or11j4, Or1ak2, Or1f12, Or1j19, Or2h1, Or2v1, Or2y1d, Or2y3, Or2y6, Or4c101, Or4c104, Or4c111, Or4k2, Or4k48, Or5d37, Or5g29, Or5o1, Or5p67, Or5w16, Or6c205, Or6c212,
Or6c69c, Or6d15, Or8g21, Or9m1, Oscp1, Osr2, P4ha3, Pcdh20, Pcdhb12, Pip5k1b, Pla1a, Pla2g4a, Pldi, Pramel5, Prickle3, Prl8a8, Rab37, Rab44, Reps2, Retnlg, Rnf225, Robo2, Ropn1, Rprm, Rufy2,
S1pr1, Scg2, Scnn1g, Sec14l4, Sema3c, Serpina1f, Slc13a4, Slc18a2, Slc30a2, Slc46a2, Slc5a8, Slc6a4, Smcp, Smim43, Sp7, Sp8, Spata3, Spata31g1, Spry3, Tbx19, Tbx22, Thbd, Thbs1, Thbs2, Them7,
Tiam2, Tmem216, Tmem232, Tph1, Tppp, Tpsab1, Tpsb2, Tpsg1, Trarg1, Trpv3, Tsku, Tspear, Ubqlnl, Umod, Upk1b, Vmn1r87, Vwa3b, Wdr27, Wnt2b, Wnt3a, Xlr5a, Ypel2, Zfp937, Zfp974, Zfyve28,
Zic1

Study: GSE46533
